Psap KO mouse GSE8307 sample 2485
Mus musculus, Enrichr library Gene Perturbations from GEO

Study: GSE8307
Set type: genes differentially expressed after knockdown, knockout, mutation or overexpression of the named gene
Resource: http://www.ncbi.nlm.nih.gov/geo/

Up-regulated or higher (345):
Atp6ap1 Arf1 Morf4l2 Kdm2b Washc5 Jpt1 Snap47 Ppp1r14c Prpf8 Apex1 Supt5 Tceal9 2310061I04Rik Pcna Oaz1-ps Stard7 Gm5526 Hmgb1 Matr3 Rnaset2b Dmxl2 Higd2a Snx17 Poldip3 Rps6ka1
Mfap4 Ewsr1 Btg1 Snrnp40 Tspan4 Srsf5 Ckb Oaz1 Slc38a1 Rrm2 Trim28 Rbbp4 Mki67 Rpl17-ps9 Nbea Rps21 Erh Rpl31-ps17 Fabp7 Rtn1 Tuba1b Sf3a2 Rpl36al Gm5643 Eif5a
Uqcrc2 Nr2f1 Erdr1x Ppp4c Psma5 Tbcb Hnrnpab Phgdh Cdk2ap1 H2ax Nsg1 Kdm6b Selenoh Ldha Rnf145 Fasn Sipa1l3 Ints5 Ube2v1 Pabpn1 Akap12 Ppp1ca Lmnb1 Gm12191 Hnrnpm
Sbk1 Pfdn6 Npm1 Hnrnpa0 Prpsap1 Acat2 Aplnr Nfyc Laptm4a Xist H2az1 Amph Eif3c Tkt Psma2 Gm11702 Tubb2b Uqcrc1 Ube2c Eif4a1 Dstn Uba2 Ywhaz Hnrnpa1 Park7
Neurod1 Rxrb Hexa Fxyd6 Atad3a Bms1 Dennd5a Idh3g H3f3b Eif3f Ttr Prdm8 Myl12a Nrep Ddah2 Ddit4 Dctn3 Marchf6 Rpl7 Phc2 Cbln1 Zbtb18 Ftl1 Cirbp Psmc4
Psmb3 Hspa5 Cd24a Anp32e Prmt1 Gm6402 Nt5dc2 Eif3i Sptan1 Mat2a Eif1 Psmb5 Cct3 Snrpb Myl12b Rpl10 Bhlhe22 Tacc2 Myh10 Hnrnpul1 Tdg Polr2g Tubb3 Psmc2 Cks1b
Tbrg1 Tpm3 Dek Hnrnpa3 Eif2b4 Lypla2 Mrps34 Ddx39b Ctnnb1 Skp1 Clptm1l Hmgn2-ps1 Mcm7 Slc29a1 Nfix Tubb2a-ps2 Hmgn1 Naxd Eif4h Zfp521 Cope Id2 Cnbp Ndufa2 Urod
Dnajc7 Rps13 Rtraf D430041D05Rik Dvl1 Impdh2 Psmb4 Laptm4b Rpn1 Cnn3 Morf4l1-ps1 Dusp1 Ptgds Vim Hax1 Akr1a1 Rpl18 Lgals1 Irs1 Fat2 Zfp362 Clta Prpf19 Chchd2 Gm11847
Tcp1 Actb Ctbp1 Cttn Lztr1 Trappc3 Ubald2 Hmgb3 Pomp Dhx15 Klf9 Tmem41a Srsf6 Ackr1 Eif2s3x Srebf1 Gm19579 Stmn1 U2af1 Macroh2a1 Atp6v1c1 Atp5f1d Fbl Dgkz Pfn1
Gm8203 Rnf187 Npc2 Gdf10 Cntd1 Supt16 Ran Ubc Pebp1 Gm13430 Lamtor1 Lsm14b Ahcy Hnrnpk Pgk1 Itpr1 Xbp1 Nsfl1c Sox11 Anapc5 Reln C1qbp Ddb1 Emc10 Eif3g
Pcbp1 Banf1 Cdc20 Uqcrh Crmp1 Phf5a Rbfox3 LOC100504949 Aprt Slc12a5 Morf4l1 Kpna2 Smad4 Nudc Ptma Arl6ip5 Cplx1 Prmt2 Gps1 Ccnd2 H1f0 Nono Celf2 Rbbp7 Psmc3
Elp1 Plrg1 Efhd2 Cdt1 Odc1 Rnps1 Rpl7a Qdpr Tpi1 Ik GM20253 Ccar2 Natd1 Wasf1 Bhlhb9 Rps4x Blmh Tubb2a H2ac23 Ppp2r1a Xpnpep1 Rbx1 Cct5 U2af2 Rpl39
Vdac3 Nfib Fat1 Tmem178 9630010G10Rik Ilf2 Llgl1 Fbxw11 Acot1 Ube2e3 Dbi Psmb6 Diras2 Pcbp4 Grn Atp6v0c Tmx2 Tmed9 Tuba1a Srsf9 Zic1 Mcrs1 Arl3 Fus Klhdc3
AY036118 Rpa1 Afap1 Ndufc1 Zic5 Cadps2 Eif3d Nme1 Cks2 Tsen34 Gpsm1 Ftl2-ps Gm2710 Ptges3 Dner LOC100503721 Gm8225 Ppp1cc Slc25a3 Rps8

Down-regulated or lower (255):
Atp9a, Cfl1, Camk2n1, Gabarapl1, Mobp, Tpt1, Aldoc, Eef1a2, Gsn, Tmsb10, Aplp1, Tmem130, Wbp2, Rpl26, Cox6b1, Gm4076, Pfn2, Phactr3, Nptn, Arl8a, Rpl5, Rpl17-ps10, Aplp2, Map7d1, Rnf208,
Slc22a17, Gde1, Cycs, Apod, Nap1l5, Atp1b1, Slc25a23, LOC100048552, Hmgcs1, Smim48, Uba52, Cend1, Atp6v1g2, Mpc1, Snap25, Bsg, Nrn1, Polr2m, Slc1a6, Ablim3, Tppp, Clstn1, Ndufv3, Plekhb1, Igsf8,
Caly, Pcdhga10, Rpl3, Sncb, Fxyd7, Pkm, Selenow, Mal, Rac1, Rps18, Fabp5, Ndrg4, Resp18, Ca2, Traf3, Tspan13, Uqcr11, App, Sparcl1, Eno1b, Golga7, Aco2, Tspan2, Pgrmc1, Rnf227,
Vamp2, Dynlt3, Got1, Eno2, Nfasc, Bex2, Gltp, Atp1b2, Rap1gds1, Slc6a3, Slc17a7, Ncald, Calm3, Map1lc3a, Camk2n2, Sparc, Rtn3, Atp1a3, Phlda1, Psmc5, Gapdh, Plpp3, Olig1, Tubb4a, Mbp,
Ttyh1, Rpl13a, Trf, Pdxp, Nefl, Slc22a23, Syn1, Selenok, Stmn2, Nedd4, Ppia, Rpl18a, Map1a, Gstp1, Gabarap, Wdr1, Cox6c, Gng3, Slc17a6, Rpl41, Fbxl16, Nnat, Prnp, Gabra1, Cadm4,
Hk1, Calr, Fez1, Psap, Itm2b, Uchl1, Phyhip, Tspan3, Zcchc18, Cox4i1, Rplp1, Gdi1, Ina, Cspg5, Olig2, Mt3, Rph3a, Gpm6a, Rab6a, Fth1, Camk2b, Scaf1, Bmerb1, Atp5pb, Rnf11,
Septin5, Mog, Erp29, Atp5mk, Elovl5, Tmcc2, Vsnl1, Adgrb2, Rcn2, Gpr37, Apoe, Jph4, Tma7, Efnb3, Gm10269, Tle5, Ybx1, Tspan7, Tmbim6, Hdac11, Pdcd5, Hba-a2, Igfbp2, Meg3, Hbb-b1,
Eef1a1, Atp5f1e, Msmo1, Ndufs2, Rplp2, Drap1, Arhgdia, Mlf2, Ubb-ps, Oxct1, Selenop, Spock2, Fa2h, Rap1a, Rps3a1, Rpl28, Mapre3, Rps18-ps6, Ndufa3, Gm10335, Cldn11, Gm8894, Glud1, Clip3, Cdc50a,
Pcsk1n, Ap3s1, Snx2, Rpl4, Smarcc2, Cnp, Reep5, Ywhae, Snrpn, Ugt8a, Pllp, Uqcrb, Scg2, Gap43, Gm10293, Trim32, Mag, Rtl8a, Scd2, Gm6788, Rps6-ps4, Gm2897, Atp6v1a, Ndufa13, Ndufa1,
Phyhipl, Nrsn1, Dynlrb1, Hsp90ab1, Hspa8, A730034C02, Ubl3, Rpl22l1, Cdc42, Ahcyl1, Podxl2, Ank, Ywhab, Epb41l3, Plp1, Thy1, Trp53inp2, Elob, Stxbp1, Gal3st1, Pitpnm1, Cst3, Pea15a, Cyfip2, Atxn7l3b,
Sirt2, Snrnp27, Fyn, Rps24, Basp1
